Silenced gene: H3C14
Species: Homo sapiens
Database: CM4AI KOLF21J CRISPRi Gene Perturbation Atlas, Harmonizome

Up-regulated genes (270):
HTR3E, FRMD5, SLC25A41, MORN5, FSD2, CCDC17, CCDC194, ZNF124, SFRP4, CCR6, BMX, SHISA7, MT1A, OR1L6, CALML6, BRI3, OPTC, KCNMB1, TPPP3, FRMD1, MVK, SLC9A1, FOXP4, PLA2G2A, C16orf78,
TMEM196, GUCY2F, LY6G6C, KRT23, BIRC3, TMEM255A, GSTT2B, CCDC87, TRIM72, CXCR5, PVALEF, ERMN, NXPE4, SLITRK6, C1orf105, DAW1, FAM209A, UPK1B, LOXL4, LRRTM1, PSG4, FAM167A, GFM2, TMEM151A, CTNNA1,
CNTF, FARSB, ARID3A, HNF1B, S1PR5, GATA1, CPA2, C20orf204, TMEM31, SOX6, ADGRE3, APOA5, TAF9B, TAT, PLEKHG2, RTL9, MOS, TMEM225B, ACKR2, MYO1G, CARS2, TNFSF13, CEP295NL, KMT5B, ANGPTL5,
TPTE, KCNIP2, SLC41A2, SPRN, PBOV1, NCMAP, KCNJ15, ANKRD55, LRTM2, CCER2, CCDC27, SULT2A1, CEP290, CNGB1, C9orf43, TTLL11, KASH5, KLHL33, PNLIPRP1, SLCO1B3, WNT9A, IRGM, SCNN1D, KIF9, ANKEF1,
INSM1, APAF1, RASGRF1, RBM24, KLF4, SEC24A, KRT13, ZNF700, KRTAP13-4, CPB2, CHL1, TM4SF20, LMO7, LHCGR, ROPN1L, COX7B2, TMEM256, CARD18, DMRTB1, ELAVL4, SOST, DCDC1, SPMIP10, CELA3B, ARL5C,
ACP7, TM4SF19, CLEC5A, NWD2, CCDC42, KLHDC7A, SLC39A11, VWA7, ANKRD42, PGLYRP2, LMOD2, ALOX15B, BCL7B, KRT15, FOXN3, HSPA1L, PANO1, CADM2, KLRF1, NFIX, TBC1D3B, SERPINE1, TMIGD2, RASGEF1A, CASP3,
SPNS2, WNT8B, DUSP9, OPA3, OTOP3, FOXG1, TMEM150B, INSYN2A, RFX8, AFF1, LINGO2, SCRG1, KCMF1, PARP11, RHAG, KCTD4, RGS7, USP26, ADCY1, DMRT1, P2RY8, ENTHD1, TSPAN1, EPHX1, FAM228A,
PCDHGA7, LRIT3, GJB1, DGLUCY, GARNL3, GARIN6, ALOX15, GPT, ASB16, KCNJ4, ENOX1, TG, CHRNA10, CAMK2B, MIP, ATP8B3, CXCL14, CYRIA, ASB14, MAEL, FGF10, CELA2A, MDGA1, OSBPL10, MISP,
CRYGB, OXT, CMPK2, RAB15, FAM216B, BZW1, SNAI2, KCNF1, PIM3, CA9, TSPYL6, FGF9, SYNPO, SLC5A11, CHEK2, RRP1B, LCNL1, DCTN2, S100B, SH3TC1, SCN3A, OR52A5, ASCL2, MCOLN3, NXPH4,
HELT, DPF3, MMP9, NLRP10, PTCRA, TARS2, MYH15, KMT5C, CT55, LRRC61, RSPO2, WDR87, MINPP1, EIF4E1B, TLR6, BAIAP3, DRC1, CASTOR2, PAX9, ESR1, LCP2, FBXO40, CARD16, GRPR, CFP,
SLC9C2, TMEM275, DIDO1, ADAM21, LRRC55, MAP1LC3C, TMEM121, SIM1, DNAJB1, NPIPA3, AMN, MAP4K3, GRB7, FAM186A, UBFD1, ARSI, CLRN2, SV2C, CD22, KMO
